BRD-K02420864
Homo sapiens, Harmonizome dataset LINCS L1000 CMAP Chemical Perturbation Consensus Signatures

Set type: small molecule perturbation
Association: gene-small molecule associations by differential expression of gene following small molecule perturbation
Measurement: gene expression by L1000 assay

Decreased expression (1):
- SUZ12 (SUZ12 polycomb repressive complex 2 subunit)
